Gene list: CPC008 MCF7 24H-ncgc00229596-01-10.0
Species: Homo sapiens
Database: Enrichr library LINCS L1000 Chem Pert
Set type: genes differentially expressed after treatment with a drug or compound
Resource: https://clue.io/

Up-regulated or higher (77):
- ACTB (actin beta)
- ADCYAP1 (adenylate cyclase activating polypeptide 1)
- ADH5 (alcohol dehydrogenase 5 (class III), chi polypeptide)
- AKIRIN2-AS1
- AKR1A1 (aldo-keto reductase family 1 member A1)
- ALDH6A1 (aldehyde dehydrogenase 6 family member A1)
- ALPG (alkaline phosphatase, germ cell)
- ANKRA2 (ankyrin repeat family A member 2)
- AOX1 (aldehyde oxidase 1)
- AP2S1 (adaptor related protein complex 2 subunit sigma 1)
- APEH (acylaminoacyl-peptide hydrolase)
- APOC4 (apolipoprotein C4)
- ARHGAP25 (Rho GTPase activating protein 25)
- ARID1A (AT-rich interaction domain 1A)
- ART3 (ADP-ribosyltransferase 3 (inactive))
- ASGR2 (asialoglycoprotein receptor 2)
- ASMTL (acetylserotonin O-methyltransferase like)
- ASRGL1 (asparaginase and isoaspartyl peptidase 1)
- ATP6V0C (ATPase H+ transporting V0 subunit c)
- ATP6V0E1 (ATPase H+ transporting V0 subunit e1)
- ATP6V0E2 (ATPase H+ transporting V0 subunit e2)
- ATP9A (ATPase phospholipid transporting 9A)
- BABAM2 (BRISC and BRCA1 A complex member 2)
- BAZ2A (bromodomain adjacent to zinc finger domain 2A)
- BBX (BBX high mobility group box domain containing)
- BRCA2 (BRCA2 DNA repair associated)
- BTBD7 (BTB domain containing 7)
- CACYBP (calcyclin binding protein)
- CCDC93 (CCC complex scaffolding subunit CCDC93)
- CCKBR (cholecystokinin B receptor)
- CD2AP (CD2 associated protein)
- CDC42 (cell division cycle 42)
- CFH (complement factor H)
- CLTB (clathrin light chain B)
- COG2 (component of oligomeric golgi complex 2)
- COL8A2 (collagen type VIII alpha 2 chain)
- CRB1 (crumbs cell polarity complex component 1)
- CRTC3 (CREB regulated transcription coactivator 3)
- CRY2 (cryptochrome circadian regulator 2)
- CTDSPL (CTD small phosphatase like)
- CYP1A2 (cytochrome P450 family 1 subfamily A member 2)
- CYP2E1 (cytochrome P450 family 2 subfamily E member 1)
- DERA (deoxyribose-phosphate aldolase)
- DIAPH1 (diaphanous related formin 1)
- DNAJA2 (DnaJ heat shock protein family (Hsp40) member A2)
- FGA (fibrinogen alpha chain)
- GABRA4 (gamma-aminobutyric acid type A receptor subunit alpha4)
- GAR1 (GAR1 ribonucleoprotein)
- GLP1R (glucagon like peptide 1 receptor)
- GM2A (ganglioside GM2 activator)
- GNL3L (G protein nucleolar 3 like)
- GRID2 (glutamate ionotropic receptor delta type subunit 2)
- GYS1 (glycogen synthase 1)
- HADHA (hydroxyacyl-CoA dehydrogenase trifunctional multienzyme complex subunit alpha)
- HHLA1 (HHLA1 neighbor of OC90)
- HNRNPD (heterogeneous nuclear ribonucleoprotein D)
- KAT6A (lysine acetyltransferase 6A)
- KHDRBS1 (KH RNA binding domain containing, signal transduction associated 1)
- LOC100499177
- MBNL1 (muscleblind like splicing regulator 1)
- NR3C1 (nuclear receptor subfamily 3 group C member 1)
- PAGR1 (PAXIP1 associated glutamate rich protein 1)
- PGRMC1 (progesterone receptor membrane component 1)
- POU5F1P4 (POU class 5 homeobox 1 pseudogene 4)
- PRKAR1A (protein kinase cAMP-dependent type I regulatory subunit alpha)
- PTPRF (protein tyrosine phosphatase receptor type F)
- QTGAL (queuosine-tRNA galactosyltransferase)
- RPAIN (RPA interacting protein)
- SEC61A2 (SEC61 translocon subunit alpha 2)
- SNTB2 (syntrophin beta 2)
- TAFAZZIN (tafazzin, phospholipid-lysophospholipid transacylase)
- VCAM1 (vascular cell adhesion molecule 1)
- XPNPEP1 (X-prolyl aminopeptidase 1)
- ZNF10 (zinc finger protein 10)
- ZNF821 (zinc finger protein 821)
- ZNF862 (zinc finger protein 862)
- ZNF91 (zinc finger protein 91)

Down-regulated or lower (91):
- BMP7 (bone morphogenetic protein 7)
- CISD1 (CDGSH iron sulfur domain 1)
- CEMIP2 (cell migration inducing hyaluronidase 2)
- IGHM (immunoglobulin heavy constant mu)
- CAST (calpastatin)
- ATP5MJ (ATP synthase membrane subunit j)
- KRIT1 (KRIT1 ankyrin repeat containing)
- ABCA2 (ATP binding cassette subfamily A member 2)
- NSUN6 (NOP2/Sun RNA methyltransferase 6)
- CFB (complement factor B)
- NTRK2 (neurotrophic receptor tyrosine kinase 2)
- PRB1 (proline rich protein BstNI subfamily 1)
- GRB10 (growth factor receptor bound protein 10)
- HMOX1 (heme oxygenase 1)
- TAOK2 (TAO kinase 2)
- PEX11A (peroxisomal biogenesis factor 11 alpha)
- DNAJC4 (DnaJ heat shock protein family (Hsp40) member C4)
- ECEL1 (endothelin converting enzyme like 1)
- LINC00339 (long independently transcribed non-coding RNA 339)
- ETS1 (ETS proto-oncogene 1, transcription factor)
- CCNC (cyclin C)
- CD207 (CD207 molecule)
- XK (X-linked Kx blood group antigen, Kell and VPS13A binding protein)
- WEE1 (WEE1 G2 checkpoint kinase)
- TRIM38 (tripartite motif containing 38)
- DOCK6 (dedicator of cytokinesis 6)
- IDH3A (isocitrate dehydrogenase (NAD(+)) 3 catalytic subunit alpha)
- CHEK1 (checkpoint kinase 1)
- DTX3 (deltex E3 ubiquitin ligase 3)
- POLE2 (DNA polymerase epsilon 2, accessory subunit)
- DLEC1 (DLEC1 cilia and flagella associated protein)
- KAZALD1 (Kazal type serine peptidase inhibitor domain 1)
- COX7C (cytochrome c oxidase subunit 7C)
- TANC2 (tetratricopeptide repeat, ankyrin repeat and coiled-coil containing 2)
- USP7 (ubiquitin specific peptidase 7)
- TICAM1 (TIR domain containing adaptor molecule 1)
- P2RY2 (purinergic receptor P2Y2)
- PIN1 (peptidylprolyl cis/trans isomerase, NIMA-interacting 1)
- ZNF148 (zinc finger protein 148)
- EN2 (engrailed homeobox 2)
- COPS7B (COP9 signalosome subunit 7B)
- DAPK3 (death associated protein kinase 3)
- CASP2 (caspase 2)
- ATP2A3 (ATPase sarcoplasmic/endoplasmic reticulum Ca2+ transporting 3)
- ATF7IP (activating transcription factor 7 interacting protein)
- ZNF329 (zinc finger protein 329)
- LIN7A (lin-7 cell polarity scaffold A)
- AGRN (agrin)
- CLOCK (clock circadian regulator)
- NOTCH1 (notch receptor 1)
- CCHCR1 (coiled-coil alpha-helical rod protein 1)
- BDH2 (3-hydroxybutyrate dehydrogenase 2)
- DUT (deoxyuridine triphosphatase)
- ALX1 (ALX homeobox 1)
- TALDO1 (transaldolase 1)
- ATG9A (autophagy related 9A)
- KCNK15 (potassium two pore domain channel subfamily K member 15)
- LDAH (lipid droplet associated hydrolase)
- TMCO1 (transmembrane and coiled-coil domains 1)
- TNFRSF21 (TNF receptor superfamily member 21)
- DAPK2 (death associated protein kinase 2)
- IL6ST (interleukin 6 cytokine family signal transducer)
- MTCL1 (microtubule crosslinking factor 1)
- CDK19 (cyclin dependent kinase 19)
- EPB41L1 (erythrocyte membrane protein band 4.1 like 1)
- HFE (homeostatic iron regulator)
- CIRBP (cold inducible RNA binding protein)
- CDK10 (cyclin dependent kinase 10)
- PCMT1 (protein-L-isoaspartate (D-aspartate) O-methyltransferase)
- IMPG2 (interphotoreceptor matrix proteoglycan 2)
- OPLAH (5-oxoprolinase, ATP-hydrolysing)
- CXCR5 (C-X-C motif chemokine receptor 5)
- TSPOAP1 (TSPO associated protein 1)
- RAI14 (retinoic acid induced 14)
- KDM4B (lysine demethylase 4B)
- RETREG2 (reticulophagy regulator family member 2)
- ABR (ABR activator of RhoGEF and GTPase)
- GOLT1B (golgi transport 1B)
- CARHSP1 (calcium regulated heat stable protein 1)
- RBCK1 (RANBP2-type and C3HC4-type zinc finger containing 1)
- CEP57 (centrosomal protein 57)
- ADSS2 (adenylosuccinate synthase 2)
- GFI1B (growth factor independent 1B transcriptional repressor)
- AKAP13 (A-kinase anchoring protein 13)
- ANK2 (ankyrin 2)
- SLF2 (SMC5/6 complex localization factor 2)
- MRPS16 (mitochondrial ribosomal protein S16)
- COPS8 (COP9 signalosome subunit 8)
- CFLAR (CASP8 and FADD like apoptosis regulator)
- ATP6V1A (ATPase H+ transporting V1 subunit A)
- TCP10L3 (t-complex 10 like 3 (pseudogene))
